Silenced gene: MBTD1
Species: Homo sapiens
Database: CM4AI KOLF21J CRISPRi Gene Perturbation Atlas, Harmonizome

Up-regulated genes (329):
RACGAP1 PIRT HSPB2 CLIC3 PROKR2 DCAF5 CACNA1E MANBA GPRASP1 GTSF1 ZNF831 SMIM47 GPN3 DUSP15 HMX2 EIF5A MAMSTR GPR183 VDAC3 LPGAT1 LRRN3 CSPG4 WFDC1 FGF16 P2RY6
TREH PNMA8C DAW1 IL23A XK PEX1 PDE1A LOC114841035 SMIM31 SLC27A2 EFCAB7 ARX ADTRP H2AC8 COX4I2 AMDHD1 BTN3A3 SNX25 INSC SCGB1A1 MS4A4E KHDC3L MAFA EPX OR52A5
RAC3 HCK TMEM235 OR2A5 ZNF436 NCF1 CRYAB SERF1A SPACA1 ITGA4 SMKR1 H3C1 ADAM12 IGDCC3 RNF32 RWDD2A PPIC PTP4A1 SCUBE2 HSD17B3 GCC1 CLTCL1 VSTM1 GNMT KLK1
COX6A2 KLK15 SDSL SUSD2 IL17C ALX3 ARRDC2 GPR18 UFSP1 LRFN5 IL6R LRRC32 APOA1 PISD GPR171 HES2 AHI1 FADS6 MSRB3 THBD CRYGN MAGEL2 NANOS3 PCDHGB4 HOMER2
KCNA5 KCNIP3 ZNF446 KCTD4 PACRG PTGFR PDE6G FIBIN C11orf96 CADM3 OR2A7 LIMCH1 IFT81 GINS3 GABRR1 KLLN ETV7 GCK DCLRE1B STAG3 PCDHA4 PCDHB4 ACSM3 PLEKHA8 FCN3
CCER2 ZDHHC13 SPINT4 IDUA BAIAP2 SLA NMBR SLC25A34 PSKH2 TAS2R31 GLYAT ATF5 MUC20 ZACN SGSH ZNF222 KIF4A BTBD6 NLRP10 ATP5MJ NBPF15 SKI IGF1 MS4A6E RNF39
PTX3 MEIKIN VPS28 ITGA10 SCG2 IFT70A TCEANC AMBP DDX43 IQCF1 NTSR1 SERPINE1 RAD9B HMGN5 FAM131C C1QTNF9B TRIM7 SLITRK1 ANGPTL4 LOC124900192 CKM ALDH8A1 MPIG6B EPN3 SLC26A8
SLC25A45 MMP21 CYP3A7 FAM81A IMPG1 MYORG EDEM2 NPR1 NR4A2 SLC9C2 TGFBR1 TACR2 GMPR2 MORN5 TMEFF2 CCDC200 ASIC4 UBE2D4 SLC7A9 MYF6 TMEM191C EFCAB12 FRAT1 EGR1 CST3
ZNF235 ENTPD3 TMIGD2 NRG2 DCLK3 ALS2CL BOLL C1orf167 GNG8 ABRAXAS1 PGM5 TMEFF1 SAXO5 GRIN1 KLRK1 AZGP1 TMEM272 GH2 HLA-DOB CALCOCO2 SEC14L6 GMFG SLC9A5 ZBTB47 ACOX3
PRR23A PANX2 RRAGD ZNF572 FAM194C SGIP1 LRRTM1 ANG KRT17 ITGBL1 NTN5 FMO1 CYP2C8 TNFAIP6 PTPRB RSPH9 GPR149 ARHGDIB GFAP MYBPC1 GPRC5A MPP4 ADORA2A SOX10 GPHA2
SLC11A1 TLE6 FZD9 ADH4 FAM3A GABRR3 APOB JRKL ART3 DNAH2 MARCHF10 SUMO4 NCKAP5L CLEC4D SIAH3 ZSCAN20 IL1A AGXT2 SLC6A4 MBLAC1 CLNK SLC6A1 CHST6 RHPN1 SYCP1
DDIT4L IFI6 SPNS3 TOR2A SDC4 CPLX1 SLC47A1 CIART ZNF764 TUBD1 IL15RA FAM90A1 TRAPPC3L F10 ARMC12 FXYD2 GTF2IRD2 EFNB1 NLRC3 CYP19A1 VAMP4 C10orf143 DNM3 EPHB3 CACNA1I
GADL1 OR6A2 TMEM132B ZNF471 FAM24B SPDYE10 SMNDC1 ZNF25 ELAPOR1 SERPINB4 TRIM72 HPS1 TAF9 CFAP53 FAM181B GALR3 FYB2 SUN3 RTP1 KRTAP5-11 CLDN7 LY6H KLF9 FARSB OVOL1
OTOA ITPRID1 NR1I2 MGAT4D
